Organism: Homo sapiens
Source: Harmonizome dataset CMAP Signatures of Differentially Expressed Genes for Small Molecules
Set type: small molecule perturbation
Association: gene-small molecule associations by differential expression of gene following small molecule perturbation
Measurement: gene expression by microarray

Increased expression (99):
- ABCA1 (ATP binding cassette subfamily A member 1)
- ABL2 (ABL proto-oncogene 2, non-receptor tyrosine kinase)
- ADAMTS13 (ADAM metallopeptidase with thrombospondin type 1 motif 13)
- APAF1 (apoptotic peptidase activating factor 1)
- APBA2 (amyloid beta precursor protein binding family A member 2)
- ARHGAP32 (Rho GTPase activating protein 32)
- ARTN (artemin)
- ATAD2B (ATPase family AAA domain containing 2B)
- B3GNT1
- BCL7C (BAF chromatin remodeling complex subunit BCL7C)
- BICDL1 (BICD family like cargo adaptor 1)
- C2CD2L (C2CD2 like)
- C3AR1 (complement C3a receptor 1)
- CACFD1 (calcium channel flower domain containing 1)
- CADM3 (cell adhesion molecule 3)
- CALM1 (calmodulin 1)
- CDKN1A (cyclin dependent kinase inhibitor 1A)
- CEND1 (cell cycle exit and neuronal differentiation 1)
- CHERP (calcium homeostasis endoplasmic reticulum protein)
- CHRNB3 (cholinergic receptor nicotinic beta 3 subunit)
- CRY2 (cryptochrome circadian regulator 2)
- CSTF3 (cleavage stimulation factor subunit 3)
- DCAF15 (DDB1 and CUL4 associated factor 15)
- DDHD2 (DDHD domain containing 2)
- DLK2 (delta like non-canonical Notch ligand 2)
- E2F4 (E2F transcription factor 4)
- ECHDC2 (enoyl-CoA hydratase domain containing 2)
- EML2 (EMAP like 2)
- EPS8L1 (EPS8 signaling adaptor L1)
- FAM162A (family with sequence similarity 162 member A)
- FTO (FTO alpha-ketoglutarate dependent dioxygenase)
- GIT1 (GIT ArfGAP 1)
- GOLGA1 (golgin A1)
- GP9 (glycoprotein IX platelet)
- GPRC5D (G protein-coupled receptor class C group 5 member D)
- GRB7 (growth factor receptor bound protein 7)
- GRIP2 (glutamate receptor interacting protein 2)
- HBB (hemoglobin subunit beta)
- HFE (homeostatic iron regulator)
- HLA-DOA (major histocompatibility complex, class II, DO alpha)
- HOXC11 (homeobox C11)
- IGF2BP3 (insulin like growth factor 2 mRNA binding protein 3)
- ITSN1 (intersectin 1)
- KCNH2 (potassium voltage-gated channel subfamily H member 2)
- KCNJ15 (potassium inwardly rectifying channel subfamily J member 15)
- KMO (kynurenine 3-monooxygenase)
- LBP (lipopolysaccharide binding protein)
- LCOR (ligand dependent nuclear receptor corepressor)
- LPP (LIM domain containing preferred translocation partner in lipoma)
- MADCAM1 (mucosal vascular addressin cell adhesion molecule 1)
- MAP4K1 (mitogen-activated protein kinase kinase kinase kinase 1)
- MAPK13 (mitogen-activated protein kinase 13)
- MAST2 (microtubule associated serine/threonine kinase 2)
- MBTD1 (mbt domain containing 1)
- ME1 (malic enzyme 1)
- MED14 (mediator complex subunit 14)
- MED16 (mediator complex subunit 16)
- MUC5AC (mucin 5AC, oligomeric mucus/gel-forming)
- NTRK3 (neurotrophic receptor tyrosine kinase 3)
- PADI2 (peptidyl arginine deiminase 2)
- PGC (progastricsin)
- PIAS4 (protein inhibitor of activated STAT 4)
- PLCL2 (phospholipase C like 2)
- PLD1 (phospholipase D1)
- PRDM11 (PR/SET domain 11)
- PRKAR2A (protein kinase cAMP-dependent type II regulatory subunit alpha)
- PRPH (peripherin)
- RAMP1 (receptor activity modifying protein 1)
- RASSF4 (Ras association domain family member 4)
- RET (ret proto-oncogene)
- RGS12 (regulator of G protein signaling 12)
- RHOH (ras homolog family member H)
- RUNDC3A (RUN domain containing 3A)
- RUNX1 (RUNX family transcription factor 1)
- SAP30 (Sin3A associated protein 30)
- SERBP1 (SERPINE1 mRNA binding protein 1)
- SHROOM2 (shroom family member 2)
- SLC49A3 (solute carrier family 49 member 3)
- SLC4A7 (solute carrier family 4 member 7)
- SLC7A5 (solute carrier family 7 member 5)
- SLF2 (SMC5/6 complex localization factor 2)
- SMARCA4 (SWI/SNF related BAF chromatin remodeling complex subunit ATPase 4)
- SMG5 (SMG5 nonsense mediated mRNA decay factor)
- SSR3 (signal sequence receptor subunit 3)
- SYT13 (synaptotagmin 13)
- TCL1A (TCL1 family AKT coactivator A)
- TEAD4 (TEA domain transcription factor 4)
- TFEC (transcription factor EC)
- TGM5 (transglutaminase 5)
- THRB (thyroid hormone receptor beta)
- TK2 (thymidine kinase 2)
- TLK2 (tousled like kinase 2)
- TRMT1L (tRNA methyltransferase 1L)
- UBOX5 (U-box domain containing 5)
- URM1 (ubiquitin related modifier 1)
- USP34 (ubiquitin specific peptidase 34)
- ZNF460 (zinc finger protein 460)
- ZNF747 (zinc finger protein 747)
- ZNF778 (zinc finger protein 778)

Decreased expression (99):
WDR18, KLHL21, ASCC1, PTPN4, SMARCAL1, KCTD9, MRPS15, THOC1, CREG1, CHFR, F13A1, EXOSC10, BMS1, TBL3, HMGN3, RIN1, STN1, OARD1, USB1, MTG1, ZBTB48, TST, YJU2B, YY2, ZCCHC8,
UBA5, TAF15, WASHC5, USP20, GTF2H4, TSEN34, DOK2, H2AC25, RIT1, TRMT2A, TJP2, SLC27A3, NAA50, RAPGEF6, ATP6V1G1, GNA12, ACVR2A, SNX15, EDEM2, CALCOCO1, NDEL1, UCKL1, NEDD8, C8orf33, MTCH2,
ARMCX5, LTB, FBXL4, PITPNM1, HIVEP3, FBXO5, ACTR1B, TTI1, EVL, ZW10, TARS2, GMEB1, SMAD7, MLC1, GBA1LP, PRRC1, ATXN2, YIPF1, IL4R, SRBD1, MPHOSPH6, SLC39A1, NRGN, NAP1L4, ECD,
NCF1C, TSLIG2, SARAF, WDR47, ERGIC2, MAD2L1BP, CBFA2T3, STK25, PMS2P5, TRIB1, RELB, PHLDA2, DRAP1, DYRK4, ADRB2, DERA, C1D, TLN1, STAU2, CLTCL1, SLC16A10, ACTR8, SERTAD3, MAEA

Gene set: dihydrostreptomycin-1391
